# CPC006 HEPG2 6H-zm 336372-102.71

Organism: Homo sapiens
Source: Enrichr library LINCS L1000 Chem Pert
Set type: genes differentially expressed after treatment with a drug or compound
Resource: https://clue.io/

Up-regulated or higher (48):
ADH5 AKAP13 ANAPC5 ASAP2 ASRGL1 ASS1 CBLL1 CCDC30 CDC27 CDH3 CDH9 CENPN CLCN6 COL19A1 COX7C CPA2 DYNC2LI1 DYRK1B FDPS HUNK IDE ITFG2 JUN LIG3 LOC100508797
LTBR MAP2K2 MEIS3P1 MIR9-1HG NBR1 NFIB NOSIP NPR1 NR0B1 NR0B2 NR4A2 PARD3 PRDM4 PTMA RBPMS SATB2 SLC25A13 SMIM7 TDRD3 TM9SF1 WASHC3 XK XPO7

Down-regulated or lower (40):
- ARHGAP25 (Rho GTPase activating protein 25)
- DNAJC1 (DnaJ heat shock protein family (Hsp40) member C1)
- DKC1 (dyskerin pseudouridine synthase 1)
- BSPRY (B-box and SPRY domain containing)
- HNF4G (hepatocyte nuclear factor 4 gamma)
- COL11A2 (collagen type XI alpha 2 chain)
- JPT2 (Jupiter microtubule associated homolog 2)
- SOD2 (superoxide dismutase 2)
- IGHM (immunoglobulin heavy constant mu)
- CENPC (centromere protein C)
- ATXN7L1 (ataxin 7 like 1)
- HFE (homeostatic iron regulator)
- CA12 (carbonic anhydrase 12)
- PKLR (pyruvate kinase L/R)
- MELK (maternal embryonic leucine zipper kinase)
- TMEM267 (transmembrane protein 267)
- CCL17 (C-C motif chemokine ligand 17)
- CDK16 (cyclin dependent kinase 16)
- COPZ2 (coat protein complex I subunit zeta 2)
- APEH (acylaminoacyl-peptide hydrolase)
- PLXNA1 (plexin A1)
- KLHL21 (kelch like family member 21)
- VIPAS39 (VPS33B interacting protein, apical-basolateral polarity regulator, spe-39 homolog)
- DSG2 (desmoglein 2)
- SOX11 (SRY-box transcription factor 11)
- C2 (complement C2)
- CADM4 (cell adhesion molecule 4)
- CEACAM7 (CEA cell adhesion molecule 7)
- ADCY2 (adenylate cyclase 2)
- CCR9 (C-C motif chemokine receptor 9)
- APOC1 (apolipoprotein C1)
- EML3 (EMAP like 3)
- BATF (basic leucine zipper ATF-like transcription factor)
- CASP6 (caspase 6)
- CARMIL1 (capping protein regulator and myosin 1 linker 1)
- ARHGAP28 (Rho GTPase activating protein 28)
- CA4 (carbonic anhydrase 4)
- ESR1 (estrogen receptor 1)
- HSPH1 (heat shock protein family H (Hsp110) member 1)
- ATP2A3 (ATPase sarcoplasmic/endoplasmic reticulum Ca2+ transporting 3)
